Organism: Homo sapiens
Source: Enrichr library LINCS L1000 Chem Pert
Set type: genes differentially expressed after treatment with a drug or compound
Resource: https://clue.io/

Up-regulated or higher (76):
FRYL, ITGA8, ITGB2, FAH, FBXO11, GNL3L, GOLGA1, ATP2B1, CRY2, ASIC2, CEP43, CDH3, BHLHE40, SPAG7, CTNNAL1, DBP, UBQLN2, AKR1C3, ATP2B3, ALG8, FOXC2, COMMD8, ACTR1A, ITGAE, ASCL3,
MARS1, ALMS1, CFH, ARID5B, NVL, CACNA1I, DPM2, STK10, DTL, DNAH6, FCER1G, FOXM1, AMACR, DDB2, CAV2, EXD3, CLN5, SNCA, GPR161, TIPARP, ADH5, CAV3, PPIL2, FOXI1, PROS1,
MMP1, SLC25A13, ADCY2, CBLL1, PTPRC, PTK2B, ADCYAP1, DUSP22, AK2, C2CD5, LSM14A, FBXL6, PROM1, EBP, ASRGL1, CEP104, EI24, DNAJB4, COPS2, CLEC4A, TRIM13, CTSB, EYA2, GOLPH3L, CRYZ,
APOE

Down-regulated or lower (127):
FUT2, MPP3, DUSP3, CES3, DFFB, CHRNA4, STAT5B, ITGB4, ADAM5, BTD, ATP6AP2, GK, CYP2C9, APAF1, GRK3, GMNN, DYRK2, CDC16, H2BC9, GUCA2B, ARHGDIB, H2AC8, FGFR2, RPN1, H2BC5,
BCAR3, GFI1B, DIO2, ARL1, ACTB, FRAT2, HOXC4, GML, FLAD1, EGFR, ANXA11, DEGS1, ADCY1, PAK4, IFNA2, CD86, GUCY1A2, CD84, ELMO1, EED, JMJD6, ALAD, ACOT13, H2AC4, AMH,
COL5A1, BCL6, HNRNPC, PSME2, SACK1E, MAPK13, CD7, DBN1, DDOST, PTPRC, FGF18, CHRM2, ALOX12, ALOX12B, GJB5, GNB3, DPAGT1, FXYD3, LAGE3, DCAKD, RAB31, ATP8B4, FNBP1, CDKL5, PRUNE1,
COX5B, AMD1, ASTN1, BABAM2, ARMC8, DAXX, CNIH1, ATP6V0A1, CDH18, TRAM2, HROB, GPLD1, KIFBP, FOLH1, NENF, ARHGAP26, ANXA3, ANO10, GAS7, GPATCH3, MYL9, IKBKE, CNOT4, BAD, PEX11A,
FLJ11292, ADAM3A, H2AC6, TOR1A, FKBP15, CENPA, ANKRD27, COL4A6, CD47, TIMM17B, FUBP1, GTPBP4, ASNS, ANKRD12, DNAJC9, GPX7, RALA, TGFBR2, MRM2, DLX4, APPBP2, GNAS, GTF2A1, ADGRE3, FAM215A,
IL1B, GMIP

Set: CPC006 MCF7 24H-valdecoxib-177.6
